# Interplay Hierarchy Raf1-Mutant Noonan GSE95739 1

Organism: Mus musculus
Source: Enrichr library RNAseq Automatic GEO Signatures Mouse
Set type: genes differentially expressed between conditions of a GEO RNA-seq study

Up-regulated or higher (250):
Anpep, Nckap1l, Sorl1, Rac2, Adgre1, Gm11427, Gusb, Coro1a, Lpxn, Selplg, Rnf128, Mcoln2, Naip1, Hpgds, Arhgap19, Rinl, Gla, Fgd2, Aif1, St18, Clec5a, Fth1, Ly9, Sash3, Tlr9,
Rnf149, Btk, Lgmn, Tmem106a, Kcnn4, Pik3cg, Clec10a, Cd244a, Dock8, Shtn1, Treml4, Tlr8, Evi2a, Cysltr1, Cd68, Clec12a, Rnf180, Abhd12, Ptpn7, Pygl, Bcl2a1b, Ms4a6c, Lgals3, Vav1, Slc11a1,
Nceh1, Ms4a6b, Sgpl1, Nxpe5, Lst1, Alox5ap, Fmnl1, Cd300c2, Cyth4, Cd300ld, Pdxk, Lilrb4a, Was, Skap2, Spp1, Gpr183, Atp6v1b2, Abcg3, Fcgr1, Galnt6, Ms4a6d, Ncf2, Tmem171, Gnpda1, Ankrd66,
Irag2, Kcnab2, Arl4c, Cd84, Cadm1, Slc43a2, Tnfrsf11a, Ms4a7, Rgs1, Adam8, Ctss, Zc3h12d, Nrros, Havcr2, Iqgap2, Ctsc, Il10ra, Sack1f, Acp5, Sirpa, Naip5, Cela1, Kcnk13, Siglec1, Fnip2,
Nfam1, Aph1c, Slfn2, Psd4, Tmem156, Ptpro, Tnfrsf1b, Arhgap45, Sla, Rbm47, Itgam, Ctsb, Tnip3, Arhgap25, Batf, Cd37, Arhgap30, Igsf6, Tlr13, Tmem273, Sirpb1c, C3ar1, Snx20, Tnf, Dennd1c,
C5ar1, Lcp2, Coro2a, Cybb, Hk3, Cd300lf, Lat2, Pld4, Adss1, Ubash3b, Lcp1, Itgb2, Dpep2, Laptm5, Vsir, Csf3r, Ptprj, Rassf2, Ptprc, Dock2, Dock10, Ptk2b, Rgs10, Tnfrsf13b, Nlrc4,
Myo1g, Csf1r, P2ry6, Arrb2, Plek, Ptpn18, Otulinl, Cd52, Pirb, AIM1, Mpeg1, Cfp, Bcl2a1d, Slc16a10, Adcy7, Lilrb4b, Ugt1a6a, Atp1a3, Pik3ap1, Trem2, Naip2, Fcgr3, Pla2g4a, Spi1, Traf3ip3,
Pgap6, Cln8, Tnfaip8l2, Cd300a, Hal, Cd48, Mmp27, Fyb1, Arhgap9, Ncf4, AB124611, Ptafr, Plin2, Pla2g7, Lyn, Spdl1, Lyz2, C1qc, Cd300lb, Pnpla7, Mcm10, Dok2, Cyfip2, Slc7a7, Lpar5,
Clec4d, P2ry12, Aoah, Inpp5d, Tm6sf1, Sh3kbp1, Mefv, Ccdc88b, Themis2, Emb, Ncf1, C1qb, Gm29094, Pik3r5, Emilin2, Tyrobp, Slc15a3, Arl11, Fcgr2b, Lair1, Myo1f, Evi2b, Msr1, Galnt12, Fermt3,
Abcc3, Timp1, Slc13a3, Cyp4v3, Lonrf3, Lrrc25, Gm11699, Fcer1g, Mmp8, Pilrb2, Hck, Rab7b, Syk, Arhgap15, Xdh, Stxbp2, Bin2, Atp8b4, Nlrp3, Ptpn6, Slc37a2, Arhgap4, Milr1, Plcg2, Cd200r4

Down-regulated or lower (250):
2010109A12Rik, 2900026A02Rik, 4930523C07Rik, A730049H05Rik, Abca6, Acan, Ackr4, Adamts1, Ahsg, Akap19, Akap5, Akr1c14, Amt, Ano4, Aoc3, Aqp7, Arhgap21, Arhgap32, Arhgef12, Arhgef15, Astn1, Atp2b4, Bace2, Camk4, Casp6,
Cavin2, Ccdc141, Ccdc68, Ccn2, Cd200, Cdo1, Chodl, Chrm3, Chst3, Clic5, Clstn2, Cnga2, Cobl, Col19a1, Col4a4, Creb3l1, Creb3l2, Cthrc1, Cytl1, D630023F18Rik, D630039A03Rik, Dcbld2, Dcn, Dhx33, Dlc1,
Dmd, Dtna, Dusp1, Eda, Enpp4, Enpp6, Epha1, Ephx2, Fabp7, Fam107a, Fgfr2, Fhl1, Fibin, Fktn, Fndc3b, Foxg1, Fry, Fzd7, Fzd8, Gjc1, Gk5, Glt28d2, GM10800, GM11032, Gm12102,
Gm13312, Gm13786, Gm15280, Gm18407, Gm28906, Gm2986, Gm3696, Gm5493, Gm6433, Gnai1, Gng4, Golm2, Gpc3, Gpc4, Gpr4, Gpr63, Gpr88, Gpx2, Grhl3, Gxylt2, Heg1, Hey2, Hipk3, Hs6st2, Hspa1a,
Hsph1, Id4, Ifit1, Ifit2, Igfbp5, Irf6, Itm2a, Itpr1, Jam2, Kcnma1, Klf2, Klf4, Klhl12, Klhl13, Krt26, Lama2, Lamb3, Larp1b, Lats2, Lgr4, Lgr6, Lox, Lrrc74b, Lrrc8b, Lrrn4cl,
Lsamp, Lyve1, Macf1, Map1b, Meis1, Mfap5, Mpdz, Msrb3, Mtnr1a, Mx2, Myh10, Myrip, Nap1l3, Nckap5, Neo1, Niban1, Nid1, Nipal4, Nog, Npr3, Nrg1, Nrxn1, Ntf3, Ntn4, Nts,
Ogn, Omd, Or5m3b, Papolb, Pard3, Pard3b, Pax3, Pcdhb22, Pcdhgb5, Pde10a, Pdlim3, Pdzd2, Peli2, Pgm5, Phf8, Pir, Plcb1, Plcb4, Plod2, Pmepa1, Pnma2, Prdm11, Prkaa2, Prkab2, Prkg1,
Ptch1, Ptger3, Ptpn14, Rassf9, Rbpms, Reck, Reg2, Rerg, Retn, Rgs6, Rnf152, Rnf182, Rnf32, RP24-560O24.2, Cabp1, Samd4, Samd5, Scel, Scn1a, Scn3a, Sdk1, Sele, Sema3c, Sema6d, Sgcd,
Sh2d4a, Sh3d19, Skida1, Sla2, Slc16a4, Slc24a4, Slco3a1, Slit3, Sorbs2, Sost, Sox5, Spon1, Sprn, Sptbn1, Sult1a1, Susd4, Sycp2, Tdrp, Teddm1b, Tenm2, Tfdp2, Tgfb2, Tle1, Tm4sf1, Tmem252,
Tmem45a, Tmod2, Tmtc1, Tnfaip8l3, Tpd52l1, Tppp, Trabd2b, Trp53inp2, Trpc1, Trpc3, Ttc28, Ust, Vegfd, Vezf1, Vipr2, Vmn1r65, Vnn1, Wfdc1, Wwc2, Xkr4, Ypel4, Zfp185, Zfp354c, Zfp462, Zhx3

Study: GSE95739
